Gene list: LJP009 HEPG2 24H-SYK-inhibitor-3.33
Species: Homo sapiens
Database: Enrichr library LINCS L1000 Chem Pert
Set type: genes differentially expressed after treatment with a drug or compound
Resource: https://clue.io/

Up-regulated or higher (44):
- ASAH1 (N-acylsphingosine amidohydrolase 1)
- ASNS (asparagine synthetase (glutamine-hydrolyzing))
- BZW2 (basic leucine zipper and W2 domains 2)
- CCDC92 (coiled-coil domain containing 92)
- CDKN1A (cyclin dependent kinase inhibitor 1A)
- CFB (complement factor B)
- CPS1 (carbamoyl-phosphate synthase 1)
- CTH (cystathionine gamma-lyase)
- CYBA (cytochrome b-245 alpha chain)
- DDIT4 (DNA damage inducible transcript 4)
- DNAJC12 (DnaJ heat shock protein family (Hsp40) member C12)
- DNPH1 (2'-deoxynucleoside 5'-phosphate N-hydrolase 1)
- EIF4EBP1 (eukaryotic translation initiation factor 4E binding protein 1)
- GPM6A (glycoprotein M6A)
- GSAP (gamma-secretase activating protein)
- IL7R (interleukin 7 receptor)
- LACTB2 (lactamase beta 2)
- LRPAP1 (LDL receptor related protein associated protein 1)
- MMP7 (matrix metallopeptidase 7)
- MTHFD2 (methylenetetrahydrofolate dehydrogenase (NADP+ dependent) 2, methenyltetrahydrofolate cyclohydrolase)
- NUPR1 (nuclear protein 1, transcriptional regulator)
- PCK2 (phosphoenolpyruvate carboxykinase 2, mitochondrial)
- PHGDH (phosphoglycerate dehydrogenase)
- PLAAT3 (phospholipase A and acyltransferase 3)
- PMP22 (peripheral myelin protein 22)
- PSAT1 (phosphoserine aminotransferase 1)
- QDPR (quinoid dihydropteridine reductase)
- RCN1 (reticulocalbin 1)
- RPS27L (ribosomal protein S27 like)
- SEL1L3 (SEL1L family member 3)
- SERPINE2 (serpin family E member 2)
- SHMT2 (serine hydroxymethyltransferase 2)
- SLC1A4 (solute carrier family 1 member 4)
- SLC7A11 (solute carrier family 7 member 11)
- SNHG32 (small nucleolar RNA host gene 32)
- SOX4 (SRY-box transcription factor 4)
- SRSF11 (serine and arginine rich splicing factor 11)
- TCEAL4 (transcription elongation factor A like 4)
- TNFRSF10B (TNF receptor superfamily member 10b)
- TPP1 (tripeptidyl peptidase 1)
- TRAPPC6A (trafficking protein particle complex subunit 6A)
- UBQLN2 (ubiquilin 2)
- UGT2B28 (UDP glucuronosyltransferase family 2 member B28)
- WARS1 (tryptophanyl-tRNA synthetase 1)

Down-regulated or lower (74):
TUBB2A, MAFF, MIR22HG, FDFT1, OLFM4, KRT14, STMN1, CMAHP, RPS6KA1, S100A7, KIF20A, POLE2, WDR7, AREG, CAV1, TPM4, IGFBP4, ITGB1BP1, RGS5, KRT17, EGLN3, TCN1, TOP2A, S100A9, SMC4,
JMJD6, CADM1, TMSB15A, EXOSC4, ADI1, GJA1, BASP1, CD24, GNAS, F13A1, NPTX2, ZNF395, HBB, SFRP1, CXCL12, HSPB1, CCNA2, ARID1A, GATA3, HPGD, EPB41L4B, CDKN3, ARG1, EEF1A2, JAG1,
ASPN, TUBB4B, IGL, IL1R2, JCHAIN, CENPU, TUBB6, CA12, SERPINB3, LGALS1, SPARCL1, DLK1, TUBA4A, IPO13, TGFBI, CHI3L1, SOX11, S100A8, HOPX, ADM, RRM2, PRC1, LTF, ACSL1
